Organism: Homo sapiens
Source: Harmonizome dataset CMAP Signatures of Differentially Expressed Genes for Small Molecules
Set type: small molecule perturbation
Association: gene-small molecule associations by differential expression of gene following small molecule perturbation
Measurement: gene expression by microarray

Increased expression (98):
- PPP5C (protein phosphatase 5 catalytic subunit)
- STXBP1 (syntaxin binding protein 1)
- OTULINL (OTU deubiquitinase with linear linkage specificity like)
- NPC1 (NPC intracellular cholesterol transporter 1)
- PLS1 (plastin 1)
- PADI2 (peptidyl arginine deiminase 2)
- DAB2 (DAB adaptor protein 2)
- RRP1B (ribosomal RNA processing 1B)
- GRM1 (glutamate metabotropic receptor 1)
- DYNC2H1 (dynein cytoplasmic 2 heavy chain 1)
- FEZ1 (fasciculation and elongation protein zeta 1)
- PFN2 (profilin 2)
- PDE4DIP (phosphodiesterase 4D interacting protein)
- DUSP4 (dual specificity phosphatase 4)
- SOCS6 (suppressor of cytokine signaling 6)
- TUFT1 (tuftelin 1)
- FHL1 (four and a half LIM domains 1)
- ECI2 (enoyl-CoA delta isomerase 2)
- DZIP3 (DAZ interacting zinc finger protein 3)
- PDGFRL (platelet derived growth factor receptor like)
- TSC2 (TSC complex subunit 2)
- SLC1A3 (solute carrier family 1 member 3)
- CTNNA1 (catenin alpha 1)
- SHOX2 (SHOX homeobox 2)
- FGL1 (fibrinogen like 1)
- SLC6A6 (solute carrier family 6 member 6)
- MUC5AC (mucin 5AC, oligomeric mucus/gel-forming)
- NR1H4 (nuclear receptor subfamily 1 group H member 4)
- TPM1 (tropomyosin 1)
- DNAJC6 (DnaJ heat shock protein family (Hsp40) member C6)
- CDC25C (cell division cycle 25C)
- DOCK4 (dedicator of cytokinesis 4)
- CPM (carboxypeptidase M)
- ATP10D (ATPase phospholipid transporting 10D (putative))
- KLF12 (KLF transcription factor 12)
- GSDME (gasdermin E)
- ARVCF (ARVCF delta catenin family member)
- GCH1 (GTP cyclohydrolase 1)
- ATP1B1 (ATPase Na+/K+ transporting subunit beta 1)
- APBB2 (amyloid beta precursor protein binding family B member 2)
- EPAS1 (endothelial PAS domain protein 1)
- C11orf16 (chromosome 11 open reading frame 16)
- HSD17B8 (hydroxysteroid 17-beta dehydrogenase 8)
- AMIGO2 (adhesion molecule with Ig like domain 2)
- RTN2 (reticulon 2)
- CYRIA (CYFIP related Rac1 interactor A)
- PLEKHA5 (pleckstrin homology domain containing A5)
- PLSCR1 (phospholipid scramblase 1)
- NFKBIL1 (NFKB inhibitor like 1)
- PLSCR3 (phospholipid scramblase 3)
- UGT2B15 (UDP glucuronosyltransferase family 2 member B15)
- ITGAM (integrin subunit alpha M)
- FST (follistatin)
- CRLF1 (cytokine receptor like factor 1)
- NDRG2 (NDRG family member 2)
- SLITRK5 (SLIT and NTRK like family member 5)
- TMOD1 (tropomodulin 1)
- MTUS1 (microtubule associated scaffold protein 1)
- TSC22D1 (TSC22 domain family member 1)
- NCAM1 (neural cell adhesion molecule 1)
- DKK2 (dickkopf Wnt signaling pathway inhibitor 2)
- MAN1A1 (mannosidase alpha class 1A member 1)
- LYVE1 (lymphatic vessel endothelial hyaluronan receptor 1)
- NRCAM (neuronal cell adhesion molecule)
- TPD52L1 (TPD52 like 1)
- SMPDL3A (sphingomyelin phosphodiesterase acid like 3A)
- FBXL18 (F-box and leucine rich repeat protein 18)
- CD59 (CD59 molecule (CD59 blood group))
- GRAMD2B (GRAM domain containing 2B)
- MARCKS (myristoylated alanine rich protein kinase C substrate)
- ST3GAL5 (ST3 beta-galactoside alpha-2,3-sialyltransferase 5)
- CLGN (calmegin)
- KCNH6 (potassium voltage-gated channel subfamily H member 6)
- LEF1 (lymphoid enhancer binding factor 1)
- RRAGB (Ras related GTP binding B)
- PRKAR2B (protein kinase cAMP-dependent type II regulatory subunit beta)
- SCAND2P (SCAN domain containing 2 pseudogene)
- SGCE (sarcoglycan epsilon)
- TRAF1 (TNF receptor associated factor 1)
- TLN2 (talin 2)
- NUDT18 (nudix hydrolase 18)
- DHRS9 (dehydrogenase/reductase 9)
- FZD6 (frizzled class receptor 6)
- AKAP4 (A-kinase anchoring protein 4)
- TUBB2A (tubulin beta 2A class IIa)
- HPSE (heparanase)
- ZNF215 (zinc finger protein 215)
- BMPR2 (bone morphogenetic protein receptor type 2)
- SP1 (Sp1 transcription factor)
- PLCD1 (phospholipase C delta 1)
- DNMBP (dynamin binding protein)
- CAND2 (cullin associated and neddylation dissociated 2 (putative))
- RGL1 (ral guanine nucleotide dissociation stimulator like 1)
- ITGB5 (integrin subunit beta 5)
- ABI2 (abl interactor 2)
- TSPAN13 (tetraspanin 13)
- NDNF (neuron derived neurotrophic factor)
- POU4F1 (POU class 4 homeobox 1)

Decreased expression (96):
ABCC2, ACTR8, ADGB, AIRE, ALDH2, AP5S1, ARID5A, ASPSCR1, B3GALT4, BBC3, C5AR1, CAPN5, CD79A, CDH10, CDK3, CDON, CFAP45, CHRNA9, CORT, CPTP, CRYGC, CTRL, CXCL2, CYP7B1, DDX6,
DPYS, DUSP8, E2F2, EEF2KMT, ELOA2, ERMAP, ERN2, FAM50B, FBXO40, FZD4, GIPR, GSN-AS1, GSTT1, GTF2A1, H1-4, H2AC15, H3C11, H3C8, HAAO, HERC6, HP, IFNA17, IGFBP4, IGKV3-20, IRF2BP1,
JAM3, KANSL1L, KCNMB3, KDM7A, LIMS2, LRRC49, LTBP3, LY6D, MC1R, MDM4, ME3, MGLL, MRAS, MSC, MUC3A, NPFFR1, OLFM4, PAIP2B, PBOV1, PER3, PLA2G1B, PLA2G7, PPP4R3B, PRR7, PTGIR,
PYCR1, RNF126P1, SCAMP5, SCN10A, SLC12A8, SLC9A3, SLCO1B1, SMR3A, STX5, SYTL2, TFAP4, TMC5, TMEM242, TNFRSF17, TNFRSF8, TPM3, TSC22D4, TTC27, VWA1, ZNF280A, ZNF668

Gene list: trichostatin A-2566
